Gene set: VU-0415011
Species: Homo sapiens
Database: Enrichr library LINCS L1000 Chem Pert Consensus Sigs
Set type: genes differentially expressed after treatment with a drug or compound
Resource: https://maayanlab.cloud/sigcom-lincs/#/Download

Up-regulated or higher (245):
GFAP, KATNA1, SCG5, CLC, CXCL3, SYBU, UST, BMP2, NEBL, PFKL, LIMK2, MKNK1, PDE4B, MT1X, GSTT1, MAST4, SDC1, CHCHD7, SLC39A14, ALDH6A1, PROCR, CX3CR1, FABP4, ASCL1, OLFML3,
HERC5, CHL1, KCNJ16, PPP2R3A, IFRD2, PON2, MT1H, REX1BD, STUB1, HMMR, VWA5A, TBC1D16, SPINT1, EIF1AY, ANXA3, FABP7, DPYSL3, STON1, PDGFRL, PIP, IDI1, VWF, STXBP2, HBB, CYP4B1,
CUX2, G0S2, GLDC, SORBS1, NDC80, URI1, GRAMD1C, CCN2, MSLN, FPGS, USP46, MT1F, ENOPH1, INSR, CRYBG1, FRAT2, CHN1, GATM, KCNJ15, MT1HL1, MYBL1, SEMA3F, PCGF2, SNX7, ZMIZ1,
SRPX2, GAS1, KLK5, CEP55, ADIRF, DCXR, DHDDS, MT1G, TPBG, HSD11B1, GLUD1, WWC1, RARRES2, ARG1, POLR3G, ELF4, VAMP8, ZMAT3, HOPX, CLIP2, FOSL2, SUMO3, SORL1, AZGP1, AREG,
DBI, PPP1R1A, EHD4, ABHD5, TBC1D31, FERMT1, UBR7, MT1E, EPB41L4B, UBA6, TCEAL2, AP1M2, UBE2G2, TWNK, UCP2, RND3, EMP2, CHRDL1, ATP13A2, SPC25, CXCL14, RPAIN, GPSM2, CALML5, SLC38A1,
PYGB, KIF14, PUF60, KLK11, JAG2, PPIF, TECR, PLK1, APMAP, TNFAIP6, TLE2, NHP2, SEZ6L2, TGFBR3, ANOS1, GAL, C1R, CITED2, ALOX5AP, PRIM1, POSTN, ANGPTL2, RPA3, CDC20, KDM5D,
GCDH, IRAK1, MMP3, ACSBG1, CRYAB, MFAP3L, KLK6, PDZK1, SLC24A3, PLGRKT, SHCBP1, CHI3L1, RPS4Y1, TCN1, CDKN1B, TMPRSS3, GPRC5B, BUB1, FASN, KIF2C, TSLIG3A, CSRP2, CACNA1A, SCD, APOD,
MGLL, SPARC, MT2A, SLC39A8, GALNT6, CRELD2, TUBA4A, ACKR3, CXCL5, FAM107A, TUFM, DIPK1A, DEFB1, SCNN1A, GPM6B, MCAM, KLK7, HAUS7, SLC10A3, SLC35F2, CDCA4, BLNK, MOSPD1, BNC2, RFC5,
KLK8, CCNF, USP9Y, COL9A2, PDE8B, SPINK1, HTRA1, DENND2D, CNOT2, MRPS16, ME3, PMP2, PIK3CA, TTC39A, TSPAN12, PFKP, GPNMB, LRIG1, BTG3, SUV39H1, IMPDH2, TYRP1, PDZD2, CST7, CFH,
DDX3Y, RAB13, CPE, PHLPP1, GPX3, EPN2, CBS, LAGE3, FZD5, PTPRZ1, EPS8L1, DSC1, ARPC4, TNIP2, GREM1, CD79A, ACSL1, SUPV3L1, LAMP1, PLVAP

Down-regulated or lower (240):
PDGFC, FLNA, ALDH1A2, CD52, ENO1, TXNIP, AGR2, GCNT1, TPPP3, KDM5C, TACSTD2, OXA1L, IL2RG, UGDH, CDK6, PIEZO2, LGALS3, CLIC1, SELENOP, RGS4, GOLGA8A, MET, PIP5K1A, NPTN, LSM5,
DICER1, PRAME, RXRA, EMP3, STS, ALDH1A1, ANXA5, CUX1, TCF7, GPRC5A, IFITM1, PDAP1, ELP1, IGFBP2, CPB1, S100A2, TBL1X, VIM, HAPLN1, DMXL2, KRT14, SPRR3, SMC1A, RIOK3, GSTA1,
PRKAR1A, CTSB, NPIPB3, KRT13, HLA-DQA1, CD55, RBP1, SERTAD2, SNED1, NOTCH2, HSP90B1, FABP5, CAPN2, CHST15, CD1D, HLA-B, GSTA4, SELL, KLF10, ANP32E, SPTSSA, SIAH2, C5AR1, SLC16A1, BTBD3,
TRIB3, PCSK6, GANAB, CNIH1, COL9A3, TSPAN5, ZNF516, HSPA6, MGP, DDIT3, BSG, SERPINA1, SEC23A, COXFA4L2, HEY1, NCF2, GATA2, ABCC1, ANPEP, MSX1, FGF13, MYO1B, PPP2R5E, IGHMBP2, ABCC5,
CCDC86, CEACAM1, ADH7, CAPRIN1, TSPAN7, SLC12A7, PSMD3, KRT6B, CSTA, PLOD1, KRT16, SVIL, ACP2, NFATC3, KRT5, CES3, PLAT, PDE8A, KRT17, ADH5, CD53, SHMT2, IGFBP6, KDM6A, NHERF1,
KCTD12, DKK1, SRGN, B4GALT5, SFN, SERPINE2, SIRT3, CPVL, APOBEC3A, IL32, PENK, DCLK1, OPN3, CD163, SLC47A1, TIMP1, SPRR1B, MALL, CEACAM7, APLP2, PDIA3, XPOT, LMO4, TNC, CD14,
NID1, HOXC6, EMP1, KRT6A, DSP, NFAT5, CLEC3B, CDC42, DPYD, CLDN4, JAM3, TUBA1A, SPEN, PGD, FBN2, PTGIS, IFI27, FAM3C, DLST, B2M, FGFBP1, TCAF1, SERINC5, MAF, CYP1B1,
MCOLN1, STRA6, KRT18, DMBT1, SIGLEC1, DYNLT3, F5, HERPUD1, CEACAM6, GOLPH3, ADM, KMO, BASP1, TMSB15A, SPRR2B, FGR, ASNS, OLFM4, PKM, DLK1, AHNAK, EIF1AX, RAD23B, MARCO, DDIT4,
DACH1, RNH1, PEG3, ZDHHC11, MOXD1, LEF1, DAPK1, AGTR1, GNAS, DHX40, LGALS2, ATXN1, SCGB1A1, MAOB, HTR2B, GABRP, CHST2, COCH, RCAN2, FGF9, CXCL13, ITGBL1, SDHC, ANXA6, GPI,
GLRX, CAPNS1, HES1, NUDT11, OAT, NBPF10, CDH2, HMOX1, FN1, ACP5, JAG1, NCKAP1L, S100A10, DNAJC7, SLC26A2
